CPC014 MCF7 24H-BRD-K50387473-10.0
Homo sapiens, Enrichr library LINCS L1000 Chem Pert

Set type: genes differentially expressed after treatment with a drug or compound
Resource: https://clue.io/

Up-regulated or higher (85):
- ACAA2 (acetyl-CoA acyltransferase 2)
- ADAMTS7 (ADAM metallopeptidase with thrombospondin type 1 motif 7)
- ADGRE5 (adhesion G protein-coupled receptor E5)
- AKR7A2 (aldo-keto reductase family 7 member A2)
- ALDH7A1 (aldehyde dehydrogenase 7 family member A1)
- ALMS1 (ALMS1 centrosome and basal body associated protein)
- AOX1 (aldehyde oxidase 1)
- ARG2 (arginase 2)
- ARHGAP19 (Rho GTPase activating protein 19)
- ARHGAP22 (Rho GTPase activating protein 22)
- ATN1 (atrophin 1)
- CAPG (capping actin protein, gelsolin like)
- CCDC144A (coiled-coil domain containing 144A)
- CCHCR1 (coiled-coil alpha-helical rod protein 1)
- CCND2 (cyclin D2)
- CDK10 (cyclin dependent kinase 10)
- CDKN1C (cyclin dependent kinase inhibitor 1C)
- CFAP68 (cilia and flagella associated protein 68)
- CLDND1 (claudin domain containing 1)
- CLEC10A (C-type lectin domain containing 10A)
- CNOT6 (CCR4-NOT transcription complex subunit 6)
- CNPPD1 (cyclin Pas1/PHO80 domain containing 1)
- CRLF1 (cytokine receptor like factor 1)
- CRYZ (crystallin zeta)
- CTBP2 (C-terminal binding protein 2)
- CYP11B1 (cytochrome P450 family 11 subfamily B member 1)
- CYP2C9 (cytochrome P450 family 2 subfamily C member 9)
- DYRK2 (dual specificity tyrosine phosphorylation regulated kinase 2)
- EAF2 (ELL associated factor 2)
- ECEL1 (endothelin converting enzyme like 1)
- EFNB2 (ephrin B2)
- EI24 (EI24 autophagy associated transmembrane protein)
- ELP4 (elongator acetyltransferase complex subunit 4)
- ENDOU (endonuclease, poly(U) specific)
- ENTPD4 (ectonucleoside triphosphate diphosphohydrolase 4)
- ETV2 (ETS variant transcription factor 2)
- EXOG (exo/endonuclease G)
- FBXL6 (F-box and leucine rich repeat protein 6)
- FOSL2 (FOS like 2, AP-1 transcription factor subunit)
- FRS2 (fibroblast growth factor receptor substrate 2)
- GAPVD1 (GTPase activating protein and VPS9 domains 1)
- GHR (growth hormone receptor)
- GNAI3 (G protein subunit alpha i3)
- GOLGB1 (golgin B1)
- H2BC8 (H2B clustered histone 8)
- HBS1L (HBS1 like translational GTPase)
- HRC (histidine rich calcium binding protein)
- IGFBP1 (insulin like growth factor binding protein 1)
- INF2 (inverted formin 2)
- ITGA2 (integrin subunit alpha 2)
- ITGA8 (integrin subunit alpha 8)
- ITPR1 (inositol 1,4,5-trisphosphate receptor type 1)
- KIF15 (kinesin family member 15)
- KRIT1 (KRIT1 ankyrin repeat containing)
- LHCGR (luteinizing hormone/choriogonadotropin receptor)
- MAP2K2 (mitogen-activated protein kinase kinase 2)
- MAPKBP1 (mitogen-activated protein kinase binding protein 1)
- MEIS3P1 (Meis homeobox 3 pseudogene 1)
- NBR1 (NBR1 autophagy cargo receptor)
- NCR3 (natural cytotoxicity triggering receptor 3)
- NOP14-AS1 (NOP14 antisense RNA 1)
- ODR4 (odr-4 GPCR localization factor homolog)
- P4HA2 (prolyl 4-hydroxylase subunit alpha 2)
- PCCB (propionyl-CoA carboxylase subunit beta)
- PLPBP (pyridoxal phosphate binding protein)
- PLS1 (plastin 1)
- PNP (purine nucleoside phosphorylase)
- PWP1 (PWP1 homolog, endonuclein)
- RAB3GAP2 (RAB3 GTPase activating non-catalytic protein subunit 2)
- RAD50 (RAD50 double strand break repair protein)
- RC3H2 (ring finger and CCCH-type domains 2)
- SCYL3 (SCY1 like pseudokinase 3)
- SYNGR3 (synaptogyrin 3)
- SYNRG (synergin gamma)
- TAF1A (TATA-box binding protein associated factor, RNA polymerase I subunit A)
- TAF4 (TATA-box binding protein associated factor 4)
- TALDO1 (transaldolase 1)
- TANC2 (tetratricopeptide repeat, ankyrin repeat and coiled-coil containing 2)
- TBC1D1 (TBC1 domain family member 1)
- TEAD3 (TEA domain transcription factor 3)
- XBP1 (X-box binding protein 1)
- ZSWIM1 (zinc finger SWIM-type containing 1)
- ZWINT (ZW10 interacting kinetochore protein)
- ZXDB (zinc finger X-linked duplicated B)
- ZXDC (ZXD family zinc finger C)

Down-regulated or lower (105):
ABCC6, ACRV1, ACSBG1, ACTB, ACTR5, ADAM5, ADGRB3, ALDH6A1, AMD1, AMH, ANKRD36BP2, ANXA5, APC2, ARHGAP35, ARL1, ARL3, ARMC8, ARRB2, ATP2A3, ATP6V0E1, ATP6V1D, BABAM2, BAHD1, BBLN, BCL6,
BLK, BTN3A1, C2CD2, CALY, CARMIL1, CASP3, CD7, CDH18, CEND1, CES3, CHD7, CHRNG, CIB2, CISD1, COA1, COL8A1, CPNE3, CRISP3, CYP1A1, CYP2D6, DAXX, DCAKD, DDOST, DDR1, DDX18,
DECR2, DEGS1, DHRS2, DNAJA2, DNAJC4, DTX3, DUSP3, EIF3M, EPHB1, EVA1B, FBRS, FBXW7, FLJ11292, FOLH1, GNG11, GNPDA1, GPR161, GRAMD1C, GUCY1A2, HLA-DMA, HROB, JMJD6, JPT2, KLK8, LAGE3,
LSR, MNAT1, MYL9, NALF2, NFIB, NR2E3, OLFML2B, OPLAH, OXCT1, PARP2, PLSCR1, POP4, PRB1, PTK2B, PVR, PVRIG, RAB5C, RFX5, RPN1, RPS6, STAT5B, TCERG1, TFDP1, TIMM17B, TOP2A,
TPM1, TRAPPC6A, TSPAN4, WIPF2, ZC2HC1C
